# Tcf Regardless Effective Trilineage GSE101898 1

Organism: Mus musculus
Source: Enrichr library RNAseq Automatic GEO Signatures Mouse
Set type: genes differentially expressed between conditions of a GEO RNA-seq study

Up-regulated or higher (250):
1810009A15Rik, 2210418O10Rik, 4930519F16Rik, 9330159F19Rik, A930004D18Rik, Abcb1a, AC133095.1, Accsl, Aff1, AI846148, Ak7, Akr1b8, Alpl, Hap1, Apex1, Arhgef26, Arl14epl, Atg2a, Atp5mc1, Aven, Axin2, B3gnt3, Bcam, Bcat1, Bclaf1, Bysl,
Calcoco2, Ccnd3, Cd180, Cd74, Ceacam20, Cenpm, Cgas, Chordc1, Chrna9, Cluh, Cnga4, Cog8, Commd5, Cped1, Ctu2, D16Ertd472e, D1Pas1, Dcp2, Ddah1, Dhx37, Dmgdh, Dnah8, Dpp4, Dppa2, E2f4,
Eif2b4, Elovl6, Emc8, Eno3, Enox1, Epop, Etv4, Evx1, Exoc3l, Exoc6b, Exosc5, Fam169b, Fanci, Fcgr2b, Fgf17, Fntb, Foxd3, Fscn1, Fubp3, Fzd10, G3bp1, Gabarapl2, Gbx2, Gemin4, Gjc1,
Gm13147, Gm14296, Gm14325, Gm14401, Gm20775, Gm21411, Gm28635, Gm38356, Gm5541, Gm5976, Gm8203, Gmnc, Gpc4, Gpd2, Gpr83, Grsf1, Gsta3, Gtf2f1, Gtf3c6, H2-M5, Hal, Hsd17b11, Hspb1, Hsph1, Igdcc3,
Il34, Isyna1, Itga3, Jade2, Kansl2-ps, Kirrel1, Klf8, Klk10, Lage3, Lamc2, Lgals3, Lonrf2, Lpar1, Lrrn2, Map2k2, Mb21d2, Meis2, Mllt10, Mns1, Morc1, Mras, Mrm3, Mrpl17, Mrpl18, Mrpl20,
Mrps34, Msrb2, mt-Nd3, Mtcl3, Myadm, Myh13, Mylpf, Myo1f, Myof, Naa10, Naa12, Nab2, Nanog, Nckap1l, Nfatc2ip, Nfib, Nip7, Nlrc3, Nptx2, Nr5a2, Nt5e, Nudt1, Oas1a, Id3, Pbk,
Pcolce, Pdf, Pdgfa, Phf11d, Phlda1, Pin1, Pla2g1b, Pla2g4e, Plcb3, Polr2e, Polr2i, Porcn, Pou2f3, Prex2, Prkn, Prpf31, Prx, Ptgs1, Rangrf, Rbfa, Rcn1, Rex2, Rigi, Rpl10l, Rpl39l,
Rpp25, Rrp1b, Sall3, Sars2, Senp3, Septin1, Serpinb9b, Sgk1, Skor1, Slc18b1, Slc25a20, Slc29a3, Slc30a2, Slc4a5, Slc6a1, Slc75a1, Smpdl3b, Snx5, Sparc, Ssbp4, Steap1, Steap3, Stk31, Sumf2, Syce1,
Tbx3, Tcea3, Tcof1, Tex19.1, Tgfb1, Tgm1, Tgm3, Tk1, Tmem14c, Tmem208, Tmem39b, Tnfrsf21, Toe1, Tomm40, Trib1, Trim16, Trim28, Trim44, Ttc39b, Ubxn2a, Umps, Use1, Wdr55, Wnt5b, Xaf1,
Zbtb2, Zbtb32, Zbtb45, Zc3h12a, Zcchc10, Zcwpw1, Zfhx2, Zfp229, Zfp423, Zfp467, Zfp600, Zfp951, Zfp961, Zfp978, Zfp980, Zfp981, Zfp986, Zfp992, Zfp997, Zfp998, Zmym1, Znf41-ps, Zp3, Zyg11a

Down-regulated or lower (250):
Fam162a, Chd7, Arhgap29, Lefty1, Sfrp2, Micall1, Pfkl, Soat1, Tmem63a, Tspan7, Sft2d2, Trim56, Ahnak2, Sh2d3c, Aldoc, Fgfr2, Cldn6, Prag1, Gpc3, Rlim, Upp1, Cd24a, Gramd2b, Pcmtd1, Meiob,
2310022B05Rik, Mpp2, Sh3bgrl, Cyfip2, Fbxl20, Zmynd15, Miip, Mapk12, Spcs3, Tcaf1, Ppfibp2, Amot, Cnr1, Celf2, Trim36, Klhl24, Frmd4b, Kdm4b, Ank3, Ica1, Grin1, Flot2, Ddit4, Gm20518, Wdr81,
Adgrg5, Ero1a, Frem2, Padi2, Pi4k2b, Sycp3, Zap70, Mturn, Aff3, Slit3, Trio, Kif21a, Litaf, Nsmaf, Hgsnat, C1qtnf6, Apoe, Rnf122, Rnf144a, Arhgap45, Ptpn14, Pygl, Gm10259, Dtna, Trp53inp1,
Egln3, Atp10a, Tap2, Patj, Got1l1, Ncan, TMEM28, Map3k9, Cln6, Ptp4a3, Pdgfb, Sash1, Acadl, Sp6, Myh14, Sesn3, A2m, Fut9, Nrp2, Jag2, Ca12, Elmo1, Lima1, Setd7, Tmem98,
Aldh9a1, Arrb1, Cd276, Palm, Jph1, Stk26, Bnip3, Fzd7, Armh4, Ptch1, Laptm4b, Fabp3, Limk2, Pnrc1, Tro, Atp6v0a4, Trh, Hbq1a, Fam171b, Cdh3, Loxl2, Ctsl, Fn1, Atxn1l, Ccng2,
Pltp, Coxfa4l2, Pgm2, Mid1, Jakmip2, Wdr70, G2e3, Sfi1, Rap1gds1, Pimreg, Crebrf, Ctsd, Gm14303, Nampt, Hip1r, Kif5c, Gm44503, Cers1, Fabp5, H2-K1, Ephx1, Tjp3, Klhl13, Grn, Hbp1,
Serinc5, Hmgn5, Trak1, Ctc1, Cyp27a1, Synm, Myo6, Slc2a3, Plk5, Skil, Wscd1, Mlxipl, Otub2, Mapk13, Hspb8, Limd2, Pkp2, Etl4, Plod2, P4ha1, Ifitm3, Trim67, Hexa, Dusp26, Fnip1,
Efs, Wasf3, Narf, Pgk1, Egln1, Tcf7l1, Gpr137b, Cep170b, Zfp395, Raver2, Dusp4, Tpi1, Atp7b, Rnf19a, Lonrf1, Krt19, Nsmf, Slc16a3, Ak4, Iqgap2, Neil2, Afdn, Kif1a, Fxyd6, Mgarp,
Aoc3, Usp28, Cgn, Kif21b, Prdm1, Tnip1, Pkdcc, Tesk2, Rab11fip1, Gpr153, Napsa, Hapln4, Stc1, Stx3, Usp25, Nlgn2, Frmd5, Utrn, Rab3il1, Patl2, Uap1l1, Dusp16, Dppa3, Snx25, Ralgds,
Cldn4, Tbx19, Slc2a1, Setbp1, Arhgef16, Tcn2, Plk2, Bhlhe40, Ppp1r3g, Notch3, Kmt2e, Mid1-ps1, Pfkfb3, Prr36, Ldb3, Tpd52, Dtx1, Zfp365, Lipa, Irf6, Svil, Camsap3, Btg1, Sort1, Nfatc4

Study: GSE101898
